Organism: Homo sapiens
Source: Harmonizome dataset LINCS L1000 CMAP Signatures of Differentially Expressed Genes for Small Molecules
Set type: small molecule perturbation
Association: gene-small molecule associations by differential expression of gene following small molecule perturbation
Measurement: gene expression by L1000 assay

Increased expression (25):
CX3CL1, WSB1, 1060P11.3, ITGA3, NDNF, SELENOP, MSMO1, QPRT, IGFBP5, LDLR, SLPI, PDZK1IP1, H2BC5, GSTT1, OPN3, SFN, AKR1C3, DHCR24, H2AC6, FBXL12, GSTM3, SERPINE2, SCNN1A, VEGFA, NEU1

Decreased expression (21):
TFF3, POLE2, AGR2, RRM2, IL1R2, GMDS, HSPA2, HOXC6, TESC, EHF, BRCA1, TCN1, ENPP2, THBS2, CHEK2, LTF, DCK, NNMT, CILP, UBE2C, TMEM158

Set: BRD-K64800655_PHA-793887_MDAMB231_24_h_0.04_um
